Organism: Homo sapiens
Source: Harmonizome dataset CMAP Signatures of Differentially Expressed Genes for Small Molecules
Set type: small molecule perturbation
Association: gene-small molecule associations by differential expression of gene following small molecule perturbation
Measurement: gene expression by microarray

Increased expression (100):
- ADAM17 (ADAM metallopeptidase domain 17)
- ADCY6 (adenylate cyclase 6)
- AP1S1 (adaptor related protein complex 1 subunit sigma 1)
- APLP2 (amyloid beta precursor like protein 2)
- AREG (amphiregulin)
- ARHGAP33 (Rho GTPase activating protein 33)
- ARHGEF12 (Rho guanine nucleotide exchange factor 12)
- ARIH2 (ariadne RBR E3 ubiquitin protein ligase 2)
- ATAD3A (ATPase family AAA domain containing 3A)
- ATAD5 (ATPase family AAA domain containing 5)
- CD74 (CD74 molecule)
- CEP350 (centrosomal protein 350)
- COPS7B (COP9 signalosome subunit 7B)
- COQ7 (coenzyme Q7, hydroxylase)
- CREM (cAMP responsive element modulator)
- CRISPLD2 (cysteine rich secretory protein LCCL domain containing 2)
- CSTF2T (cleavage stimulation factor subunit 2 tau variant)
- DST (dystonin)
- DUSP1 (dual specificity phosphatase 1)
- DUSP4 (dual specificity phosphatase 4)
- DZIP3 (DAZ interacting zinc finger protein 3)
- EDEM3 (ER degradation enhancing alpha-mannosidase like protein 3)
- EFEMP1 (EGF-like fibulin extracellular matrix protein 1)
- EPHA2 (EPH receptor A2)
- F3 (coagulation factor III, tissue factor)
- FBXL18 (F-box and leucine rich repeat protein 18)
- FECH (ferrochelatase)
- FSCN1 (fascin actin-bundling protein 1)
- GADD45G (growth arrest and DNA damage inducible gamma)
- GPC3 (glypican 3)
- HEG1 (heart development protein with EGF like domains 1)
- HIPK2 (homeodomain interacting protein kinase 2)
- IDS (iduronate 2-sulfatase)
- IFI6 (interferon alpha inducible protein 6)
- IFIT1 (interferon induced protein with tetratricopeptide repeats 1)
- INPP5B (inositol polyphosphate-5-phosphatase B)
- IRF9 (interferon regulatory factor 9)
- ITSN1 (intersectin 1)
- JUN (Jun proto-oncogene, AP-1 transcription factor subunit)
- KAT6A (lysine acetyltransferase 6A)
- KCNMA1 (potassium calcium-activated channel subfamily M alpha 1)
- KIAA0513 (KIAA0513)
- KIF25-AS1 (KIF25 antisense RNA 1)
- KLF6 (KLF transcription factor 6)
- KRIT1 (KRIT1 ankyrin repeat containing)
- KRT17 (keratin 17)
- LOC399491
- LPP (LIM domain containing preferred translocation partner in lipoma)
- LSM14B (LSM family member 14B)
- MAFF (MAF bZIP transcription factor F)
- MED13L (mediator complex subunit 13L)
- MEFV (MEFV innate immunity regulator, pyrin)
- MGLL (monoglyceride lipase)
- MICALL1 (MICAL like 1)
- MINDY3 (MINDY lysine 48 deubiquitinase 3)
- MTCL1 (microtubule crosslinking factor 1)
- MTERF4 (mitochondrial transcription termination factor 4)
- MYL12A (myosin light chain 12A)
- MYOF (myoferlin)
- NCKAP1 (NCK associated protein 1)
- NEB (nebulin)
- NR2C1 (nuclear receptor subfamily 2 group C member 1)
- NR3C1 (nuclear receptor subfamily 3 group C member 1)
- NR4A1 (nuclear receptor subfamily 4 group A member 1)
- OASL (2'-5'-oligoadenylate synthetase like)
- OGFR (opioid growth factor receptor)
- OSMR (oncostatin M receptor)
- PALLD (palladin, cytoskeletal associated protein)
- PCIF1 (phosphorylated CTD interacting factor 1)
- PDGFA (platelet derived growth factor subunit A)
- PLCH1 (phospholipase C eta 1)
- PLXNA1 (plexin A1)
- PODXL2 (podocalyxin like 2)
- PPP2R1B (protein phosphatase 2 scaffold subunit Abeta)
- PTP4A3 (protein tyrosine phosphatase 4A3)
- PTPN21 (protein tyrosine phosphatase non-receptor type 21)
- RFTN1 (raftlin, lipid raft linker 1)
- RUNX1 (RUNX family transcription factor 1)
- SALL2 (spalt like transcription factor 2)
- SAPCD1 (suppressor APC domain containing 1)
- SCNN1A (sodium channel epithelial 1 subunit alpha)
- SGSM2 (small G protein signaling modulator 2)
- SLC35E2A (solute carrier family 35 member E2A (pseudogene))
- SMARCA4 (SWI/SNF related BAF chromatin remodeling complex subunit ATPase 4)
- SPAG8 (sperm associated antigen 8)
- STRN3 (striatin 3)
- TANK (TRAF family member associated NFKB activator)
- TGFB2 (transforming growth factor beta 2)
- TGFBI (transforming growth factor beta induced)
- TMEFF1 (transmembrane protein with EGF like and two follistatin like domains 1)
- TNFAIP3 (TNF alpha induced protein 3)
- TOP3A (DNA topoisomerase III alpha)
- TRIO (trio Rho guanine nucleotide exchange factor)
- TUFT1 (tuftelin 1)
- USP27X (ubiquitin specific peptidase 27 X-linked)
- VDAC3 (voltage dependent anion channel 3)
- XRCC3 (X-ray repair cross complementing 3)
- ZCCHC24 (zinc finger CCHC-type containing 24)
- ZNF419 (zinc finger protein 419)
- ZNF747 (zinc finger protein 747)

Decreased expression (98):
- ABCC4 (ATP binding cassette subfamily C member 4 (PEL blood group))
- ABHD18 (abhydrolase domain containing 18)
- AGO1 (argonaute RISC component 1)
- ATP8B1 (ATPase phospholipid transporting 8B1)
- CCDC88C (coiled-coil and HOOK domain protein 88C)
- CFD (complement factor D)
- CHST8 (carbohydrate sulfotransferase 8)
- CIC (capicua transcriptional repressor)
- CIDEC (cell death inducing DFFA like effector c)
- CLCN2 (chloride voltage-gated channel 2)
- CNNM4 (cyclin and CBS domain divalent metal cation transport mediator 4)
- CPPED1 (calcineurin like phosphoesterase domain containing 1)
- CRABP1 (cellular retinoic acid binding protein 1)
- DHX57 (DExH-box helicase 57)
- DNAJC22 (DnaJ heat shock protein family (Hsp40) member C22)
- EAF2 (ELL associated factor 2)
- ENTPD5 (ectonucleoside triphosphate diphosphohydrolase 5)
- ERCC4 (ERCC excision repair 4, endonuclease catalytic subunit)
- ERN2 (endoplasmic reticulum to nucleus signaling 2)
- FAM30A (family with sequence similarity 30 member A)
- GDAP1 (ganglioside induced differentiation associated protein 1)
- GINS4 (GINS complex subunit 4)
- GLI3 (GLI family zinc finger 3)
- GNL1 (G protein nucleolar 1)
- GTF2H3 (general transcription factor IIH subunit 3)
- H1-2 (H1.2 linker histone, cluster member)
- H1-4 (H1.4 linker histone, cluster member)
- H2AC6 (H2A clustered histone 6)
- H2BC4 (H2B clustered histone 4)
- HIRA (histone cell cycle regulator)
- KCNS3 (potassium voltage-gated channel modifier subfamily S member 3)
- KLHL26 (kelch like family member 26)
- KLK5 (kallikrein related peptidase 5)
- KRT8P12 (keratin 8 pseudogene 12)
- LINC00115 (long independently transcribed non-coding RNA 115)
- LOC202181
- LOC730101 (uncharacterized LOC730101)
- LRRC20 (leucine rich repeat containing 20)
- MC1R (melanocortin 1 receptor)
- MED24 (mediator complex subunit 24)
- MINDY1 (MINDY lysine 48 deubiquitinase 1)
- MITF (melanocyte inducing transcription factor)
- MOCS3 (molybdenum cofactor synthesis 3)
- MOSPD3 (motile sperm domain containing 3)
- NECAP2 (NECAP endocytosis associated 2)
- NPY5R (neuropeptide Y receptor Y5)
- ONECUT2 (one cut homeobox 2)
- OSGEPL1 (O-sialoglycoprotein endopeptidase like 1)
- PAFAH1B2 (platelet activating factor acetylhydrolase 1b catalytic subunit 2)
- PARP16 (poly(ADP-ribose) polymerase family member 16)
- PHACTR4 (phosphatase and actin regulator 4)
- PIGZ (phosphatidylinositol glycan anchor biosynthesis class Z (Gwada blood group))
- PPL (periplakin)
- PRR15L (proline rich 15 like)
- PRR3 (proline rich 3)
- PRSS8 (serine protease 8)
- PTPN9 (protein tyrosine phosphatase non-receptor type 9)
- RAB23 (RAB23, member RAS oncogene family)
- RAC3 (Rac family small GTPase 3)
- RAD54L2 (RAD54 like 2)
- RGS17 (regulator of G protein signaling 17)
- RHPN1-AS1 (RHPN1 antisense RNA 1)
- RIBC2 (RIB43A domain with coiled-coils 2)
- RIPK4 (receptor interacting serine/threonine kinase 4)
- ROBO1 (roundabout guidance receptor 1)
- RPS6KA4 (ribosomal protein S6 kinase A4)
- RSPH14 (radial spoke head 14 homolog)
- RTL10 (retrotransposon Gag like 10)
- SCAI (suppressor of cancer cell invasion)
- SESN1 (sestrin 1)
- SLC16A6 (solute carrier family 16 member 6)
- SLC26A6 (solute carrier family 26 member 6)
- SLC27A6 (solute carrier family 27 member 6)
- SNHG20 (small nucleolar RNA host gene 20)
- SREK1IP1 (SREK1 interacting protein 1)
- STAG3 (STAG3 cohesin complex component)
- TIMM50 (translocase of inner mitochondrial membrane 50)
- TRIM25 (tripartite motif containing 25)
- TRIM45 (tripartite motif containing 45)
- TRMT2B (tRNA methyltransferase 2B)
- TUBA4A (tubulin alpha 4a)
- TUBB (tubulin beta class I)
- TUBB3 (tubulin beta 3 class III)
- TUBB4B (tubulin beta 4B class IVb)
- UBQLN4 (ubiquilin 4)
- UNC13B (unc-13 homolog B)
- USP18 (ubiquitin specific peptidase 18)
- WDCP (WD repeat and coiled coil containing)
- WDR7 (WD repeat domain 7)
- XPNPEP3 (X-prolyl aminopeptidase 3)
- XRCC2 (X-ray repair cross complementing 2)
- ZFP30 (ZFP30 zinc finger protein)
- ZNF160 (zinc finger protein 160)
- ZNF211 (zinc finger protein 211)
- ZNF652 (zinc finger protein 652)
- ZNF675 (zinc finger protein 675)
- ZNF721 (zinc finger protein 721)
- ZNF787 (zinc finger protein 787)

Gene list: (+)-chelidonine-6236
